Gene list: Effective Checkpoint Blockade-Resistant Pharmacological GSE132529 2
Species: Mus musculus
Database: Enrichr library RNAseq Automatic GEO Signatures Mouse
Study: GSE132529
Set type: genes differentially expressed between conditions of a GEO RNA-seq study

Up-regulated or higher (250):
Gbp7, Sphk1, Ttn, Alb, Igtp, Dsc3, Apod, Pnpla7, Sh3gl3, Eef1a2, 6430548M08Rik, Abca12, Cyp2s1, Ubtd1, Fam111a, Csrnp1, Plaur, Aldh3b2, Krt1, Pspc1, Tbcb, Batf2, Ppp1r3f, Phf11c, Rdh14,
Uap1, Rnf213, Smyd1, Aacs, Ankrd2, Pla2g2e, Asprv1, Vax2, Myo18b, Scart2, Hrc, Cbll1, Dhcr24, Ptgfr, H2-T22, Lmod2, Cst6, Psmb9, Sipa1l3, Cxcl13, Asns, Apc2, Hrnr, Arfgef3, Abcg4,
Sprr5, Coro1c, Ptk2, Gm12250, Tap2, Nrap, Rrp12, Gnb4, Dpep3, Lipg, Ctps1, Aloxe3, Lce1a1, Nr1h3, Apoc1, Map2, Mrgpre, Myo1h, Efr3b, Gm29397, Cmpk2, Samd13, H2-T10, Zmynd19, Apol10b,
Cyp24a1, Ccsap, Elovl4, Krtdap, Cxcl10, Lrr1, Idi1, Isg15, Stat1, Ctsk, Ms4a8a, Rtp4, Rpl19-ps11, Gli1, Htatip2, Ido1, Sh3bp4, Mapk8ip1, Usp15, Csgalnact1, Igf2r, Sqle, Myom1, Xaf1, Ccdc148,
Tnnt1, Zbp1, Lss, Fxyd2, Hycc1, Htr5b, Ckmt1, Hsd17b7, Stk39, Chuk, Ifit1, Elovl6, RP23-402O17.1, Lpl, Kcnc1, Mcm9, Myl1, Cfap97d2, Aars1, Gm7993, Ackr4, Misp, Cep170b, Mast2, Gm16042,
Ifi47, Des, Eif1ad, Xirp2, Cacybp, Nat8l, Or6c212, Gm10053, Dpt, Tmem40, Gpt2, Espn, Adam33, Sox7, Gm2619, Tap1, Lvrn, Psmb8, Man1a, Fbxw17, Ly6a, Ifi205, Kif24, Wfdc17, Tcp11x2,
Fer, Sp140l2, Myf6, Mthfd2, Gm7031, Klhl41, Myh1, Irf1, Slc28a2b, Cd209c, Cdc34, Usp1, Ldb3, Cmya5, AC168977.1, Phex, Syne3, Mx2, Stfa3, Gm10941, Ereg, Cox6a2, Epb41l4b, Calm4, Tfrc,
Cacng1, Chac1, Tnfaip3, Hal, Cdkl2, Cd300e, Lrrc75a, Pla2g2f, Bend6, Il15ra, Cyb5d2, Psmb10, Atp10a, Ubd, Optc, Acadl, Wfdc12, Irgm2, Smoc2, Prl2c3, Steap1, Zfp367, Gm12895, Irgm1, Sprr1a,
BC064078, Ifit3, Ccdc180, Sntb2, Pank1, Trim54, Tinf2, Hspb7, Klk7, Wdr62, Nptxr, Hmgcr, Tnfsf10, Stat2, Ripor3, Rbbp8, Nox1, Acta1, Nme5, Sack1g, Azin1, Msmo1, Il12rb1, Mtrnr2l7, Ugt1a1,
Ifi35, Ly6e, Chpt1, Fen1, Rps6ka4, Ldlr, Gm11331, Tmcc3, Cyp51, Oasl2, Mfsd2a, Abhd8, Zfp91, Tmem182, Myh2, Aff3, Dlx3, Adamts14, Gm20458, Taf4b, Ddx60, Ifit3b, Igfn1, Ankrd35, Bst2

Down-regulated or lower (250):
Rnf44, Bclaf3, Prss35, Nat8f1, Mras, Tmem184a, Calcoco1, Dyrk1b, Rgs4, Atp1a3, Dach1, Sh2d4b, Gm28035, Tnrc6b, Tcp11l2, Ift46, Dpp6, Plcd3, Cgn, Spon1, Gm42878, Prnd, Fndc1, Zmym3, Cdh13,
Pnck, Zscan2, Slc49a4, Cldn5, Nherf2, Dll4, Adgrf5, Cd34, Ccdc50, Col4a1, Exoc3l, Ano1, Eola1, Stom, Nedd9, Sema7a, BC021767, Ece1, Higd1b, Sspo, Kiss1r, Kcnj8, Gm20422, GM10800, Ccng2,
Echdc2, Ube2h, Zfp820, Me3, Armcx2, Zfp647, Tie1, Zfp85, Nck1, Robo4, Zscan12, Pheta1, Gm15712, Slc16a13, Rasa3, Arg1, Tmem119, Tnfrsf21, D3Ertd751e, Chm, Erg, Cimip5, Snrk, 1700001J03Rik, Acy3,
Zkscan4, Ptgs1, Tcaf1, Mamstr, Rhox4b, Mtcl1, Slco1a6, Poglut2, Clec5a, P2ry2, Chst1, Pear1, Zg16, Mettl26, Rgs5, Zfp239, Zfp865, Clca2, Rhd, Icam2, Arhgap29, Slc67a1, Caps2, Sh3bgrl, Cd33,
Zfp580, Armcx5, F10, Bcas3, Mmp11, Ano10, Phospho1, Rnf144a, Vash1, Wnk3, Pex3, Dnah6, Cnbd2, Chst13, Nav2, Ace, Epn2, Afap1l1, Igfbp3, Cxcr2, Ctla2b, Tmem125, Frrs1, Prkar1b, Ypel1,
Tm4sf1, Wdr45, Col8a2, Ldb2, L3hypdh, Zfp97, Uroc1, Skil, Jak2, Plekhg1, Nova2, Nid2, Vegfa, Nckap5l, Ccdc24, S1pr1, Col4a2, Sparcl1, Igfbp7, Srp54a, Akr1b7, Syngr1, Gper1, Trp53i11, Cldn7,
Gm28230, Pecam1, Gm10221, Lama4, Tacc1, Pygl, Sox17, Ngp, Ctla2a, Galc, Cd177, Lfng, Med12, Smad7, Pde4b, Mpc1-ps, Cyp27b1, Gimap6, Zfhx2, Zfp784, Slc7a2, Rhoq, Cd93, C1qtnf3, Miga1,
Myct1, Notch4, GM17555, F13a1, Rhbdd2, Phldb2, Kcnq4, Rasip1, Gm10297, Khdrbs3, Bcl6b, Pdgfrl, Mtus1, Zfp1, Mllt3, Alcam, F7, Ankrd13b, Ip6k2, Sspn, Adgrl4, Gm20521, Psmd10, Rbp1, Prtn3,
Akap12, Gm44041, Metap1d, Vwa1, Zfp579, Gapdhs, Tdrd12, Rapgef5, Bkgd, Bckdha, Dchs1, Bsdc1, Arhgap6, Cux2, GM10718, Gpihbp1, Zfp862-ps, Pcdh12, Zkscan8, Trp53, Pou5f2, 1110059G10Rik, H4c8, Fiz1, Hdac9,
Slc29a1, Tmem150c, Mcam, F2rl3, Rd3, Sox4, Zfp263, Fbxl20, Adamts17, Tmc4, Adck2, Spp1, Gm14308, Mapk3, Tfpi, Kyat1, Esam, Sema5b, Clmn, Plxnd1, Ank1, Esm1, Sh2b2, Chd9, Msln
